CPC006 SNGM 6H-BRD-K08316444-0.63
Homo sapiens, Enrichr library LINCS L1000 Chem Pert

Set type: genes differentially expressed after treatment with a drug or compound
Resource: https://clue.io/

Up-regulated or higher (93):
PTPN21, PTPRJ, HSPG2, ECEL1, REEP4, HAVCR1, CTRB2, HNRNPA3, MLEC, NOX4, IL22RA1, ASF1A, ARID4B, EPS15, HUS1, BCKDHB, ITGB1BP1, RPA1, CHD5, DNM1L, HFE, EYA2, PTN, UBR7, KDM5B,
JUN, TBC1D1, PKLR, PTPN22, CDK10, CEP164, KAT8, EXT1, AAMDC, CA14, ATXN10, DUSP6, IFT81, PRPSAP2, DNMT1, LILRB3, PRPF4, APOA1, LINC00339, GPATCH8, FTSJ1, IGF1R, TM4SF1, NRXN2, YIPF1,
PHC1, NCK1, DTNA, XK, SHTN1, DDX42, NPEPL1, RREB1, ALG12, CCL2, SFRP1, PPAN, SYNRG, WNT7A, KDM6A, HAX1, B9D2, HMOX1, GAP43, MFNG, HUNK, ADAM28, TBX2, ASMTL, EDEM1,
EDA, BMAL1, COPS7B, CALM1, COX7C, TAOK2, KCNJ5, FOXD2, ITGA2B, IL27RA, DICER1, IDUA, WSB2, BLTP2, AKAP13, CENPS, HBB, CALU

Down-regulated or lower (78):
WDR26, CLTB, SNTB2, HLA-DQB1, CELF2, FN1, ANXA11, SLC25A16, NUS1P3, ATXN1, LSM14A, PSMC6, GABRA6, CREB1, ZNF862, PGRMC1, H2AC11, ATP6V0E1, BTC, ERG, DHRS2, CCDC25, CHI3L1, C6orf62, KPNA2,
SLC19A4P, GABRA4, CLPP, CAPRIN2, SEC61A2, BAHD1, AP3S2, ADGRB1, RECK, GFPT1, CDC42, APOE, MAPKAPK2, DFFB, DDX52, FMO2, C3, DHRS12, ATP5PF, FUBP1, CD7, NRG1, CIB2, CDK13, ATP9A,
ATG4A, AMPH, IKBKE, AOX1, COG2, CCR9, COL8A1, CLCNKB, RNF19A, SBSPON, ABHD5, ADCY2, BCL11A, KERA, DAP, DENR, CCNC, GNAO1, DUSP3, HADHA, GRN, SPP1, CNOT4, DKK3, ATF5,
POP5, ESS2, MAGEB2
